Organism: Homo sapiens
Source: Harmonizome dataset LINCS L1000 CMAP CRISPR Knockout Consensus Signatures
Set type: gene perturbation
Association: gene-gene associations by differential expression of gene A following perturbation of gene B
Measurement: gene expression by L1000 assay

Increased expression (250):
S100A8, LTF, PCNA, TM4SF1, S100A9, KRT7, KRT15, GABRP, BHLHE41, SRGN, TCN1, BAMBI, CXCL8, F3, SOX9, CEACAM1, CRISP3, KRT23, RPS4Y1, SLPI, CRYAB, TPM2, GPRC5A, FABP4, LCN2,
SORBS2, SIK1, S100P, KDM5D, KRT19, CXCL5, MIA, KANK1, FXYD3, ADH1B, CD59, KRT13, EMP1, C3, PSCA, ALOX5AP, TSPO, AK1, EIF1AY, KCNN4, TIMP4, SYNM, FMO2, AGTR1, SORBS1,
GPX3, TRIM29, CD9, SERPINB1, SERPINB5, AZGP1, ETHE1, PRG2, CFB, GPX1, PSMB9, LGALS13, RARRES1, PLPP2, PHLDA1, ELANE, BBOX1, CHI3L1, ELF3, GRIA2, ADM, ADIPOQ, CYP4B1, ARHGDIB, RFTN1,
DDX3Y, OXTR, KRT14, ECM1, MS4A3, OPHN1, SERPINA3, CSTA, MAB21L2, KAZN, FOSB, HMGA1, SCD5, CD58, NSDHL, PSMB8, LMO2, MFGE8, TCIM, MVP, UBE2L6, RCAN1, HLA-B, CYTL1, PDE4B,
PRTN3, MYO6, ELF5, IL1RN, LCP1, DHDDS, SLC5A6, EPS8L2, PODXL, ORM1, PPP1R15A, HCLS1, GALNT14, PLCB4, RGS1, CHPT1, SCGB2A2, GJA1, CCN2, KRT5, TCTN2, PLAT, SNRPB, ANXA2P2, PLIN1,
NEBL, JUP, EYA2, SMAD3, DDX21, ACTA2, SSPN, SLC2A3, PHLDA2, WEE1, PFKFB3, TALDO1, CYB5R2, ALDH1A1, BPI, IGFBP6, PDLIM4, C1S, MMP7, PGD, DNAJB1, PLIN3, ALDH3B1, GMDS, FNDC3B,
BEX1, DIPK1A, IFIT3, SERPINE2, IGLL1, DEPP1, ANOS1, VPS37B, TRIM16, ALDH7A1, STOM, NRCAM, PPP1R3C, MPO, AZU1, CAPNS1, APOD, IDH3B, PYGB, HSP90B2P, CXADR, FXYD5, SOX10, EHF, PANK2,
UPK1B, PROM1, ADAMTS1, PIM1, PITX1, EPHA2, PADI2, ZBED2, MXRA7, DOK5, TOB1, CEACAM6, MX1, GRN, AKR1C2, PDE4DIP, IFITM3, TENT5A, EHBP1, VPREB1, TFRC, APOA2, ZW10, NOP56, PLA2G4C,
TNIP1, NR4A2, LPIN1, ACTG2, TEX10, COMMD3, SERPINB6, BAALC, ARPC1B, ALDH3A1, PIP, POLR3D, XPO7, ROPN1B, MMP10, CEACAM8, FABP7, SCRG1, AKT3, COPS7A, PSMB7, RRAS, KRT6B, EEF1A2, ATP9A,
YPEL5, NTRK2, GAS1, MT1X, CD69, TASP1, PERP, DUSP5, CITED2, CST1, SMAGP, TRIM22, HERC6, ISG20, NCAN, CKAP4, SPAG6, AQP3, HSPB1, TRAF3IP2, SOX11, TENT5C, ZMAT3, YBX3, PMP2

Decreased expression (250):
XIC, CPE, TMEM176B, CPVL, TXNIP, SLC38A1, LGALS2, NBPF10, TIMM9, TBL1X, LPCAT1, SLC25A46, TMEM106B, PTGER3, STK10, LSM5, ALDH1A2, IGFBP5, SC5D, ITPR1, TMEM106C, SNX7, SORL1, GUCY1A1, PDE8A,
PCP4, SLC3A1, BRD4, EGLN3, TMEM176A, NMU, ENPP2, PPP2R5E, PLOD2, SLC37A4, F13A1, PLAGL1, SHTN1, CCL19, DPYD, GLB1L2, FASTKD3, SMC1A, HOXC6, IMPA2, RAB20, IARS2, HYOU1, HIC2, CAMKK2,
APLP2, RNF167, CLCA1, HOXB6, SELENOP, COL4A5, TMSB15A, GOLM1, CHN1, CHST2, KRT1, ATP2A3, PNMA1, TMED5, PI4KA, CADM1, HELLS, ANKRD49, SGPP1, NAT1, CD40, SPON2, THY1, MICU2, TBC1D9,
RNF130, NUSAP1, SCG5, DSC1, TCEAL9, CUX1, SNAP29, SLC16A1, CDKN3, EZH2, PHTF2, GCH1, DCP2, TMEM131, TRIB3, GPR37, RNASE1, RDH11, ARG2, FGFR2, SDC2, MYO1D, PRKCB, FAM3C, TTC39A,
ABHD3, CA2, ENTPD1, GALNT11, PBK, MOCS2, MAFB, TARS1, CCDC47, ANK2, LRRC40, GSTM3, ZNF91, COMMD8, CYFIP2, GLS, HAL, MAPK1, AIF1, ZNF467, NPTX2, WT1, GUCY1B1, UGT8, SEC62,
ASPM, POGLUT2, HPRT1, NUCKS1, IGF2BP3, KDM6A, EIF4G1, SKAP2, SMPDL3A, DEGS1, MTR, PPT1, PPP4R3A, ADAP2, CGRRF1, IFT57, PDE10A, PRDX2, RFC5, FUT8, DCPH1, OSBPL8, SKP2, BCHE, EPHA4,
CPT1A, SLC7A8, MMP2, GTSE1, SIRT3, FBN2, LORICRIN, SNX13, MAD2L1, PDGFC, GRK6, ZDHHC17, TRIP13, RAB32, TEX30, FXYD2, KLK1, RCAN2, AOC1, HACD3, CNIH1, HOXA10, DCHS1, HMGN3, LTB,
TMEM70, CDC45, WSB1, NCAPD3, EPHX2, VPS72, ESD, KIF18B, RETREG1, GTPBP8, WWC3, SLC39A8, FGL2, RNF138, TPBG, EIF1AX, TMEM165, ZNF148, TXNDC9, BNC2, OIP5, RXRA, CNPY3, SLBP, NECTIN3,
NELL2, THAP7, AQP9, FAM120A, SEMA3C, CD2AP, RPS6KA5, SEC23A, FRZB, ANPEP, ZNF12, DBF4, TNFSF13B, HNRNPA3, PDGFD, SRP9, TENT4A, SLC7A7, SPARCL1, ZBED5, TDP2, CCNB1, CDC20, PLA2G4A, DICER1,
DCLRE1C, DPT, SDHD, ATP11B, HAUS3, CELF1, NIPSNAP2, NIT1, NDC80, FOLR2, DDAH1, ANO1, CNTNAP2, KIF14, ENPEP, SPC25, ICE1, CLGN, MRS2, FAF2, CEP55, PDIA4, TMX1, SMC4, ADGRA3

Set: STK35
serine/threonine kinase 35. The protein encoded by this gene is a kinase that is predominantly found in the nucleus. However, it can interact with PDLIM1/CLP-36 in the cytoplasm and localize to actin stress fibers. The encoded protein may be a regulator of actin stress fibers in nonmuscle cells. [provided by RefSeq, Jul 2008] (NCBI Entrez Gene Database, 140901)
Link: https://ncbi.nlm.nih.gov/gene/140901
